NPTX1 KO human GSE34551 sample 1673
Homo sapiens, Enrichr library Gene Perturbations from GEO

Study: GSE34551
Set type: genes differentially expressed after knockdown, knockout, mutation or overexpression of the named gene
Resource: http://www.ncbi.nlm.nih.gov/geo/

Up-regulated or higher (350):
ZNF677, KAT2B, BNIP1, SLCO4C1, GNA14, ACBD7, ANKRD36C, SLC25A51, NAV3, LRRC8A, OCR1, RGL1, SNORD116-13, KHDRBS3, LOC100132099, GUCY1B1, TMEFF2, RIPOR2, CCDC141, H3C13, SNORD44, PDP1, FABP7, OGFRL1, MORF4L2,
DKK1, ARHGAP29, FGF9, ZNF675, ZNF229, LRP2, NECAP1, TRIB2, GUSBP1, LYPLA2P2, BTG2, AHR, RSPO2, BCHE, EPS8, ZNF300, HP, ENPP2, GALNT14, IL1A, MGAT4A, SNORD116-22, SPRY2, EFCAB10, STOM,
NANOG, SCARNA9L, ELOVL2, PKIB, ZNF829, STEAP1, ZNF732, TIPARP, SNORD54, SNORA4, CCN1, H2BC12, TAGLN, EMX2, LY6K, AXL, MCTP1, PTPRM, P2RY14, SLC27A2, CAPN6, CDH8, CHCHD6, MICA, EPHA7,
SNORD51, EDNRB, PROM1, ZNF283, RNF182, FSCN1, TAGLN3, PRELID2, AGAP4, SNORD50B, ZNF778, TSPAN18, SNORD78, NRG1, CD44, INS-IGF2, LOC100131860, RBP1, SH3BP5, NRIP3, SNORD42A, SMG1, ANKRD36BP1, HLA-DMA, PDGFC,
SCUBE2, ZNF433, PCDHB5, SFT2D2, ABCG2, CAT, TRPC6, CDK11B, SPRY4, FLJ36840, ALKBH2, PLK2, ZNF682, SNORD50A, ERVK-4, TNC, LINC00216, SNORA61, GET3, ZNF850, ARL8A, SNORD56B, CRIPTO3, PRO2012, ELOVL2-AS1,
RGS5, RBP7, LMO7, VPS37A, CDH6, LHFPL6, PDGFRL, GREM1, TFPI2, ZNF100, SNORD29, PNP, GCNT4, PCSK1, CCDC146, NFKBIZ, C2orf15, ANXA3, TUBE1, SNORD13P1, PUS10, KBTBD8, PSTPIP2, PCP4, MAB21L2,
ERVH48-1, SNORD1A, INHBA, NT5C2, ETV5, MAMDC2, SLC7A5, NETO1, VGLL3, GAS5, CENPE, GPR171, EIF5AL1, OVOS2P, KRT8, SLC25A27, ZNF845, PDLIM5, SNORD13P2, SLC6A6, FBXO16, CCDC39, SLFN12, IGKV3-20, CDSN,
CAPRIN2, ENC1, GRIA3, PKP2, ZNF615, IFRD1, GPR18, SYNE2, CRYBA1, SLC2A14, PHC1, BAMBI, CHRNA9, SLC4A7, GLIPR1L1, ZNF385D, SYT11, TSPYL5, NPIPB5, SPATS2L, ZNG1F, PRTFDC1, IRS4, PDE10A, KCTD20,
SORCS1, CDH13, SPON1, ZNF253, CD209, ZNF841, SNORA70, TRABD2A, SOCS2, ASAH2B, OR5E1P, RCAN2, COL12A1, ARHGAP10, DPPA5, GNG12, AGAP12P, SNORD53, THBS1, SNORA1, LOC100132764, ZNF93, HMGCS1, MINDY2, MYOF,
LOC100134868, YWHAQP8, OCLM, KITLG, GOLGA8DP, DACH1, NPIPB3, ZC3H12C, SLC38A4, S100A6, UPP1, SNORD63, AGAP9, BMP8B, ZNF486, ANXA1, ZNF799, TEX15, MFAP3L, RNF125, LMO3, SNORA6, RPS27L, CHST9, GOLGA8N,
VLDLR-AS1, ZNF674, SOX5, ZNF506, SPP1, ZNF493, SNORA50A, BCO1, STEAP1B, EFNB2, LIX1, CFTR, CGAS, ADAMTS1, SYTL2, PCID2, FIGNL1, RND3, NELL2, DUSP10, SULF1, ZNF680, MMP2, ZNF826P, LPCAT2,
TPTE2, SNORA73A, ZNF737, IQGAP2, MAML2, PEG10, SNORD47, GPR50, ZNF611, SYNJ2, ZNF311, H4C13, CROT, MIR21, SNORD116-26, ATG4B, SNORA5A, EHHADH, SNORD116-18, RNF144B, PAM, PAX6, SFN, MNS1, GPC3,
HOOK1, ZSCAN16, FLI1, GARIN1B, KCNH5, CYP2B6, SERPINB9, ID3, TAC1, CCDC92, MGC24103, DSEL, SLC7A5P2, IZUMO2, SND1-IT1, CCDC80, LOC100131581, SEMA3A, SNORD38B, SNORD5, SVEP1, KIT, MFAP5, SNORD117, CAV1,
KHDRBS2, SNORD116-29, SNORD58A, LOC100508226, LRRC2, ZNF90, AK4, WDTC1, CNN1, NKTR, GUSBP2, COL14A1, ESCO2, EMP3, CFAP91, CCDC88C, GPHRB, SNORD49A, H3C11, KCNJ13, HSPA4L, ZNF585B, LAMP5, CREB5, SNORD27

Down-regulated or lower (250):
ACADSB, ACBD5, ACOXL, ACVR2A, ADAM12, ADORA3, AK5, AKAP1, ALX1, ANK2, AOX1, ARFGEF3, ARHGEF6, ARRDC4, ARSI, ATP1A2, ATP1B2, ATP2B4, ATP6V1B1, BCL11A, BDH1, BEX5, BNIP3, C4orf33, CA14,
CACNA2D1, CAMKK2, CCL26, CCNG2, CCT6B, CD99, CDH1, CDH9, CGB8, CGNL1, CHD3, CHIC1, CHODL, CHRNB4, CLDN16, CLIC6, CLYBL, CNMD, COBL, CPXM1, CRABP2, CUZD1, CXXC4, CYB5R2, CYP26A1,
DAB1, DAZL, DHX40, DNAJB12, DPP10, DPP4, DRD2, ENO2, EPCAM, EPHA4, EPHB2, ESRP1, ETS2, EYA2, F8, FABP3, FAM24B, FANK1, FEZ1, FEZF1, FLRT3, FMNL2, FMO4, FOLH1, FST,
GABRA3, GCNT1, GDPD2, GNG3, GNG8, GPC4, GPM6B, GPR39, GREB1L, GRID2, GRIN2A, GRPR, GUCA1A, HAS2, HESX1, HGSNAT, HHEX, HLA-A, HLA-DQB1, HS3ST5, HSD17B11, HSPB8, HTR1D, ID2, IGFBP2,
IGFBP3, IGFBP5, IGHG1, IL1RAPL1, ITGB8, ITPR2, JAZF1, KIF27, KLKB1, KRTAP10-12, KRTAP13-4, KRTAP4-11, KRTAP4-12, LCE3C, LDHA, LIFR, LIN7A, LINC02076, LOC100287896, MAP1LC3C, MAP3K12, MAP7, MAPK10, MAPRE3, MBD5,
MBNL3, MEGF10, MFGE8, MICAL2, MIR520B, MSRA, MT1L, NAP1L5, NCAM1, NCK2, NDRG2, NECAB1, NETO2, NKAIN3, NMNAT2, NPTX1, NPY1R, NPY5R, NRP2, NTF3, OLFML3, OLIG3, OPCML, OPTN, P3H2,
PAGE2B, PCCA, PCDHA12, PCDHA3, PCDHB16, PDE3A, PDGFD, PDK1, PDLIM3, PDPN, PDZK1, PERP, PGA3, PI4KAP1, PKDCC, PLA2G2A, PLA2G7, PLCL2, PLD5, PLPPR5, POU5F1B, POU5F1P3, PPFIBP2, PPIC, PPP1R17,
PPP1R1B, PRSS23, PRTG, QTMAN, RAB38, RALGPS2, RARRES2, RBMS3, REPS2, RHOBTB3, RNU4-1, RWDD2B, SATB2, SC5D, SCG3, SCGB3A2, SCNN1A, SELENOP, SEMA3E, SEMA6D, SEPTIN6, SERPINE2, SERPINF1, SEZ6, SH3BP4,
SHISA3, SHISAL2B, SLC25A21, SLC5A12, SLC5A3, SLC9B2, SMOC2, SNCG, SNORA80E, SNORD33, SNORD46, SNX24, SOAT1, SPATA31A1, SPATA31C2, SPIN4, SPINK1, STMN2, SYT6, TEDAR, TESC, TFPI, TGFB2, THSD7B, TIMP3,
TK2, TMEM106B, TMEM220, TMEM255A, TMEM38B, TMEM45A, TMPRSS2, TRAM1L1, TRPC4, TSPAN8, TUB, UCP2, UGT2B7, VAMP7, VCAM1, VSNL1, WNT8A, YPEL3, ZBTB11-AS1, ZBTB20, ZDBF2, ZIC5, ZNF25, ZNF622, ZNF652
